Gene list: CPC005 A375 24H-trichostatin a-10.0
Species: Homo sapiens
Database: Enrichr library LINCS L1000 Chem Pert
Set type: genes differentially expressed after treatment with a drug or compound
Resource: https://clue.io/

Up-regulated or higher (130):
- CDK13 (cyclin dependent kinase 13)
- CPNE3 (copine 3)
- CDC14B (cell division cycle 14B)
- TCF20 (transcription factor 20)
- CBLL1 (Cbl proto-oncogene like 1)
- LSM14A (LSM14A mRNA processing body assembly factor)
- CD44 (CD44 molecule (IN blood group))
- CFH (complement factor H)
- ENPP1 (ectonucleotide pyrophosphatase/phosphodiesterase 1)
- XK (X-linked Kx blood group antigen, Kell and VPS13A binding protein)
- DCAF6 (DDB1 and CUL4 associated factor 6)
- CDK2 (cyclin dependent kinase 2)
- CCR9 (C-C motif chemokine receptor 9)
- DUSP5 (dual specificity phosphatase 5)
- CCND1 (cyclin D1)
- HAB1
- NAXD (NAD(P)HX dehydratase)
- COL1A1 (collagen type I alpha 1 chain)
- RELB (RELB proto-oncogene, NF-kB subunit)
- HIGD1B (HIG1 hypoxia inducible domain family member 1B)
- ANXA11 (annexin A11)
- AK2 (adenylate kinase 2)
- TMEM106C (transmembrane protein 106C)
- SLC5A6 (solute carrier family 5 member 6)
- FRMPD1 (FERM and PDZ domain containing 1)
- CREBL2 (cAMP responsive element binding protein like 2)
- KRT31 (keratin 31)
- NCR1 (natural cytotoxicity triggering receptor 1)
- ALDH7A1 (aldehyde dehydrogenase 7 family member A1)
- TFCP2 (transcription factor CP2)
- ASB4 (ankyrin repeat and SOCS box containing 4)
- KLHL35 (kelch like family member 35)
- PNP (purine nucleoside phosphorylase)
- COPS8 (COP9 signalosome subunit 8)
- DSG2 (desmoglein 2)
- IFT122 (intraflagellar transport 122)
- MARS1 (methionyl-tRNA synthetase 1)
- CCND2 (cyclin D2)
- ACD (ACD shelterin complex subunit and telomerase recruitment factor)
- CCDC92 (coiled-coil domain containing 92)
- MRM1 (mitochondrial rRNA methyltransferase 1)
- GUF1 (GTP binding elongation factor GUF1)
- CCKBR (cholecystokinin B receptor)
- BTF3P11 (basic transcription factor 3 pseudogene 11)
- AKR1C3 (aldo-keto reductase family 1 member C3)
- DICER1 (dicer 1, ribonuclease III)
- ARSD (arylsulfatase D)
- PTK2B (protein tyrosine kinase 2 beta)
- PRCP (prolylcarboxypeptidase)
- IGHM (immunoglobulin heavy constant mu)
- BATF (basic leucine zipper ATF-like transcription factor)
- FBXL12 (F-box and leucine rich repeat protein 12)
- LAP3 (leucine aminopeptidase 3)
- TAF1A (TATA-box binding protein associated factor, RNA polymerase I subunit A)
- ABCB6 (ATP binding cassette subfamily B member 6 (LAN blood group))
- ADAP1 (ArfGAP with dual PH domains 1)
- KIF18B (kinesin family member 18B)
- CDC20 (cell division cycle 20)
- GNB5 (G protein subunit beta 5)
- ITGB4 (integrin subunit beta 4)
- HNF4G (hepatocyte nuclear factor 4 gamma)
- MELK (maternal embryonic leucine zipper kinase)
- NR0B2 (nuclear receptor subfamily 0 group B member 2)
- CCDC59 (coiled-coil domain containing 59)
- ANKRA2 (ankyrin repeat family A member 2)
- GTF2E2 (general transcription factor IIE subunit 2)
- C11orf71 (chromosome 11 open reading frame 71)
- APOE (apolipoprotein E)
- LOC145678
- C1QA (complement C1q A chain)
- STUM (stum, mechanosensory transduction mediator homolog)
- BRD3OS (BRD3 opposite strand)
- MEAK7 (MTOR associated protein MEAK7)
- EI24 (EI24 autophagy associated transmembrane protein)
- BCL7C (BAF chromatin remodeling complex subunit BCL7C)
- ADRA1A (adrenoceptor alpha 1A)
- RAD50 (RAD50 double strand break repair protein)
- TRIM2 (tripartite motif containing 2)
- KDM6A (lysine demethylase 6A)
- CACNB2 (calcium voltage-gated channel auxiliary subunit beta 2)
- NOTCH1 (notch receptor 1)
- TMEM230 (transmembrane protein 230)
- GADD45A (growth arrest and DNA damage inducible alpha)
- CPOX (coproporphyrinogen oxidase)
- FOXC2 (forkhead box C2)
- ATP6AP2 (ATPase H+ transporting accessory protein 2)
- LIMCH1 (LIM and calponin homology domains 1)
- HUNK (hormonally up-regulated Neu-associated kinase)
- ZNF816 (zinc finger protein 816)
- AURKA (aurora kinase A)
- CLDN18 (claudin 18)
- HLTF (helicase like transcription factor)
- APMAP (adipocyte plasma membrane associated protein)
- HLA-DRA (major histocompatibility complex, class II, DR alpha)
- CPNE6 (copine 6)
- CA12 (carbonic anhydrase 12)
- SPP1 (secreted phosphoprotein 1)
- COPS7B (COP9 signalosome subunit 7B)
- HUS1 (HUS1 checkpoint clamp component)
- ZNF451 (zinc finger protein 451)
- ATP2B1 (ATPase plasma membrane Ca2+ transporting 1)
- P2RX5 (purinergic receptor P2X 5)
- NR0B1 (nuclear receptor subfamily 0 group B member 1)
- HIGD2A (HIG1 hypoxia inducible domain family member 2A)
- C1QB (complement C1q B chain)
- HSPH1 (heat shock protein family H (Hsp110) member 1)
- GMFB (glia maturation factor beta)
- GHR (growth hormone receptor)
- TG (thyroglobulin)
- DR1 (down-regulator of transcription 1)
- PPFIBP1 (PPFIB scaffold protein 1)
- ZNF586 (zinc finger protein 586)
- CLEC4A (C-type lectin domain family 4 member A)
- AGO2 (argonaute RISC catalytic component 2)
- COL6A3 (collagen type VI alpha 3 chain)
- EDA (ectodysplasin A)
- ABL1 (ABL proto-oncogene 1, non-receptor tyrosine kinase)
- LMX1B (LIM homeobox transcription factor 1 beta)
- PAGR1 (PAXIP1 associated glutamate rich protein 1)
- CFAP45 (cilia and flagella associated protein 45)
- ARHGAP28 (Rho GTPase activating protein 28)
- ZNF492 (zinc finger protein 492)
- CHRDL1 (chordin like 1)
- TGOLN2 (trans-golgi network protein 2)
- COPZ2 (coat protein complex I subunit zeta 2)
- EMG1 (EMG1 N1-specific pseudouridine methyltransferase)
- NHLRC2 (NHL repeat containing 2)
- IL16 (interleukin 16)
- TCTA (T cell leukemia translocation altered)
- CACNA1D (calcium voltage-gated channel subunit alpha1 D)

Down-regulated or lower (169):
AASDHPPT, ACSBG1, ACTB, ACTN4, ACTR2, ACTR5, ACYP2, ADAMTS9, ADGRB3, ADRA2A, ADRA2B, ADRB3, ADSS2, AKAP6, AKT2, ALOX5AP, ALX3, AMD1, AMPD1, AMPD2, ANKRD1, AP2S1, AP3S2, APAF1, APOC2,
APPBP2, ARF1, ARHGAP25, ARHGAP33, ARID1A, ARL3, ASB1, ATF7IP, BDH2, BICD2, BLCAP, BLK, BNC1, C2, CACNA1I, CAD, CAMK2B, CAPZB, CBX3, CCL5, CD44, CD6, CD69, CDKL5, CDKN2D,
CDV3, CENPE, CEP83, CES3, CHIC2, CLXN, COA1, COL10A1, COX7C, CPA2, CPSF1, CPSF7, CRNN, CROCC, CSPG5, CYP1A1, CYP2A7P1, CYP2W1, DAXX, DCK, DDR1, DDX18, DEGS1, DEPDC5, DLD,
DNAJC12, DNPH1, DPY19L2P2, DPYSL4, DUSP3, DUSP4, EBP, EED, ELMO1, EPHA4, EPHB1, EYA2, FAM120A, FAM163A, FAM50A, FDFT1, FDPS, FERMT2, FPGT, GAA, GABRR2, GAPDH, GATA3, GCAT, GDI2,
GFI1B, GHITM, GLOD4, GP2, GRID2, GRIN1, GYG2, H2BC8, H3C11, HBB, HCN2, HDLBP, HEG1, HLA-DMA, HRC, HSD17B11, HSD17B12, HSPB1, IFNA14, IGFBP1, KCNN2, KNG1, KNOP1, LINC00574, LINC01565,
LYRM1, MAPKAPK2, MAPKAPK5-AS1, MSH6, MVB12B, MYL9, NDUFS3, NENF, NOSIP, NPAS2, NPRL2, NPRL3, NUDT2, OXCT1, PCM1, PEBP1, PLK1, POP4, POU4F2, PPP2R5D, PRSS23, PTPN1, PUF60, PUM2, RAC2,
RECK, RFX5, RPL23AP7, RPN1, RUVBL1, SH3BP5, SHB, SOX11, SRC, STAT5B, TAF6, TIMM17B, TMCO1, TOP2A, UBE3B, VPS72, YTHDF1, ZC2HC1C, ZNF395
